CMPD-1
Homo sapiens, Enrichr library LINCS L1000 Chem Pert Consensus Sigs

Set type: genes differentially expressed after treatment with a drug or compound
Resource: https://maayanlab.cloud/sigcom-lincs/#/Download

Up-regulated or higher (244):
AAMDC, ACTN1, AGPAT5, AGT, ALDH5A1, ALG8, ALOX5AP, AMPD3, ANXA3, ARG1, ARG2, ARHGEF2, ARPP19, ASNS, ATF4, AUTS2, BAG3, BANK1, BATF, BCL2L1, BMP2, BPI, C1GALT1, CA12, CA2,
CALML3, CAV1, CAV2, CCDC86, CCL20, CCN1, CCN2, CCND2, CDKN1A, CDS1, CEACAM6, CEACAM8, CEBPG, CHI3L1, CHIC2, CLC, CLGN, CLNS1A, COCH, CREB3L1, CRISP3, CSF1, CSTA, CTSE, CTSL,
CX3CR1, CXCL1, CXCL2, CXCL3, CXCL5, CXCL8, CYP4F3, CYTIP, DDIT3, DDIT4, DDX10, DEFA4, DHRS7, DKK1, DSP, EGFR, EHD1, EIF2AK3, ENPP4, EREG, ETS1, F2RL1, FCGR3B, FERMT2, FHL2,
FKBP11, FLG, FLNA, FLNB, FOSL1, G0S2, GAB2, GADD45A, GCLM, GFPT2, GJA1, GNG5, GPM6B, HBEGF, HERPUD1, HLX, HMOX1, HSPA5, HSPA6, HSPA9, IARS2, IER5, IFRD1, IFRD2, IGHMBP2,
IKZF1, IL11, IL32, INAVA, IRAK1, IRF1, ITGAM, ITGB4, JAG1, JMJD6, JUN, KAZN, KCTD14, KLF2, KLF5, KLF6, KPNB1, KRT14, KRT16, KRT6A, KRT81, LAMB3, LAMC2, LARP1, LCN2,
LCP1, LCP2, LSM5, LTB, LTF, LZTS3, MAMLD1, MAP1LC3B, MAP2K1, MAP2K3, MATN2, MGAM, MICAL2, MINK1, MKNK2, MLPH, MMP9, MSX1, MT1E, MT1X, MUC5AC, MYC, MYH9, MYL9, MYO5C,
NARS2, NDRG1, NELL2, NFATC3, NFKB1, NKX3-1, NMB, NSFL1C, ODC1, PAK1, PCDH9, PDGFA, PDGFC, PFKP, PGAM1, PGF, PGGHG, PHLDA1, PICALM, PIEZO1, PIK3CD, PLAU, PLAUR, PLEK2, PLEKHB1,
PLK2, PLOD2, PMAIP1, PPFIA1, PPP2CB, PPP2R2A, PPP3CA, PRG2, PSEN1, PSMD2, PTPRE, PTX3, PYCR1, RELB, RGS1, RIN3, RIPK2, RNF167, RUBCNL, S100A12, S100P, SAMD4A, SAT1, SCUBE2, SELPLG,
SERPINA1, SERPINE1, SERPINI1, SFN, SH3YL1, SLC1A5, SLC2A1, SLC35F2, SLC39A14, SLC3A2, SLC7A1, SLC7A11, SLC7A5, SMAD3, SOX9, SPAG9, STC2, STEAP1, STK10, STK26, SYNJ2, TAC1, TACSTD2, TAP1, TARP,
TCN1, TENT5A, TFF1, THBD, TNFAIP6, TNFRSF10B, TNFRSF12A, TNIP1, TOM1L1, TRIB1, UCHL3, UVRAG, VEGFA, VLDLR, WNT5B, XBP1, YAP1, ZFP36L1, ZNF160

Down-regulated or lower (247):
A2M, ACAT2, ACVR1B, ADAM10, ADAMDEC1, ADD3, ADH1B, ADH1C, AHR, AKR7A2, ALB, ALDH1A1, ANGPT1, ANXA4, ARL6IP5, ARPC1A, BARD1, BET1, BEX1, BEX3, BEX4, C1R, C1S, C3, C4BPA,
CADM1, CALR, CCNA2, CCNF, CD9, CDC25B, CDK1, CDK6, CDKAL1, CDKN2C, CFH, CHEK2, CHP1, CIAO3, CLCA4, CLU, COL6A3, COL9A3, COLEC12, COPS7A, COX5B, CP, CPB2, CPS1, CRIP2,
CYB5A, CYP2E1, DBI, DEPP1, DKK2, EFEMP1, EFNB3, EHD3, EML4, EMP1, FABP6, FABP7, FBLN1, FGB, FIS1, FMO3, FOXF1, FSD1, FXYD6, FZD2, GABRP, GAS1, GC, GID8, GLCE,
GNG11, GPNMB, GSN, GSPT2, GTF2I, HIP1, HMG20B, HOXA10, HOXA5, HSD17B2, HSD17B6, HSPA8, HTR2B, ID1, IDH2, IDI1, IFT27, IGF2BP3, IGFBP1, IGFBP2, IGFBP3, IGFBP4, IGFBP5, IMP3, INA,
ITGA8, ITGBL1, ITIH3, KDM5D, KIAA0232, KIF11, KMO, KRT13, KRT19, KRT7, L1CAM, LBH, LBP, LDB2, LIMCH1, LMO2, LUM, LY6E, MCOLN1, MDK, MEIS1, MFAP4, MGP, MGST3, MITF,
MN1, MPC2, MYB, MYCN, MYLK, NAGA, NDN, NDRG2, NDUFS3, NEIL3, NETO2, NIF3L1, NME3, NMU, NNMT, NNT, NPY1R, NR1H3, NR2F1, NREP, NUDT11, NUP85, NYNRIN, OBSL1, OLFM1,
OSMR, PBX1, PDCD6, PDGFRL, PDLIM3, PEG10, PEX11B, PFDN5, PLAC8, PLPPR4, PMP22, PNMA8A, PON3, PPP1R3C, PRKAR2B, PRKD3, PROM1, PSMD10, PTCH1, PTGIS, RAMP1, RAPGEF5, RARRES1, RBFOX2, RBX1,
RECK, RELN, RERE, REV3L, RGS13, RGS5, RHOBTB1, RPL39L, RTL8C, RTN2, S100A8, SALL2, SAP30, SCARB2, SCGB1A1, SEMA5A, SERPINF1, SERPING1, SEZ6L2, SFRP1, SH3BGRL, SKP2, SLC26A2, SLC2A10, SLC3A1,
SOX11, SPINK2, SPON2, SRC, STMN2, SUB1, SVEP1, TAF9B, TBC1D2B, TBC1D8, TCEAL9, TEX10, TFAP2C, TFPI, TGM2, THAP11, THBS2, TIAM1, TIMP3, TLE5, TLR4, TMEM14A, TMEM176B, TMEM243, TMSB15A,
TMT1A, TNFRSF11B, TNFSF10, TOMM22, TOP2A, TRIB2, TRIM14, TRMT61B, TSPAN13, TSPAN8, TUBA1A, TUBB, TXNDC9, UBE2C, VIM, VTCN1, VWA5A, WEE1, WFDC2, ZCCHC24, ZNF532, ZSCAN18
